Organism: Homo sapiens
Source: Enrichr library RNAseq Automatic GEO Signatures Human
Set type: genes differentially expressed between conditions of a GEO RNA-seq study

Up-regulated or higher (250):
ABL2, ADAR, AEN, AKNA, ANKFY1, APOL1, APOL2, APOL6, ARID4A, ARNT2, ARRDC4, ASNS, ATF3, ATF7IP, B2M, BAHCC1, BATF2, BBC3, BCOR, BHLHE40, BIRC3, BLTP3A, BST2, BTG2, BTG3,
C1R, C1S, C21orf91, C6orf62, CARD11, CCN2, CDKN1A, CFB, CFH, CHAC1, CIMAP1B, CMPK2, CMTR1, CNP, COXFA4L3, CREBRF, CSF1, CSF3, CSRNP1, CTSS, CUL9, CXCL8, CYFIP2, CYP1A1, DDIT3,
DDX60, DDX60L, DHX58, DTNA, DTX3L, DUOX2, DUSP1, DUSP5, DUSP6, EGR1, EGR2, EGR3, EIF2AK2, ELF3, EPSTI1, ERRFI1, FAM111A, FAXDC2, FBXO32, FBXO6, FEZ1, FILIP1L, FKBP9P1, FMOD, FOLR3,
FOS, GADD45A, GBP1, GBP3, GDF15, GEN1, GRB7, GTPBP2, H1-2, H2AC6, H2BC11, H2BC12, H2BC5, H2BC8, HBEGF, HDX, HELZ2, HERC5, HERC6, HLA-B, HLA-C, HLA-F, HMGB2, HSH2D, IER2,
IER3, IFI16, IFI35, IFI44, IFI44L, IFI6, IFIH1, IFIT1, IFIT2, IFIT3, IFIT5, IFITM1, IFITM3, IGFBP3, IL1A, IL1B, IL33, IRF1, IRF7, IRF9, ISG15, ISG20, KITLG, KRT42P, LAMP3,
LAP3, LGALS3BP, LIF, LIPG, LRIG3, LY6E, MAFG, MAP3K7CL, MASTL, MDM2, MEIS1, MMP3, MTCL1, MX1, MX2, MYCBP2, MYD88, NAPA, NAV2, NCOA7, NFKBIZ, NKX2-1, NLRC5, NMI, NOTCH1,
NR1D1, NT5C3A, OAS1, OAS2, OAS3, OASL, PARP10, PARP12, PARP14, PARP8, PARP9, PCLO, PER1, PHF11, PHF21A, PIK3R3, PLEKHA4, PLK2, PLPP3, PLSCR1, PMAIP1, PML, PNPT1, PNRC1, POSTN,
POU2AF1, PPP1R15A, PRDM1, PRKD2, PSMB8, PSMB9, PSME2, PTGER4, PTGS2, RASSF6, REC8, REL, RESF1, RHOB, RIGI, RIMKLB, RND3, RNF152, RNF213, RNF43, RSAD2, SAMD9, SAMD9L, SAMHD1, SHFL,
SHISA5, SLAMF7, SLC25A28, SLC38A2, SLFN5, SOCS3, SP100, SP110, SP140L, SPRR2A, SPRR2D, STARD5, STAT1, STAT2, STX12, TAP1, TDRD7, TGIF1, THEMIS2, TLR3, TMEM229B, TMEM62, TNFAIP3, TNFSF10, TOB1,
TP53INP1, TP53INP2, TRANK1, TRIM14, TRIM21, TRIM22, TRIM25, TRIM38, TRIM5, TRIM69, TXNIP, TYMP, UBA7, UBC, UBE2L6, UNC93B1, USP18, XAF1, XPC, ZBTB43, ZC3HAV1, ZFYVE26, ZNF217, ZNFX1, ZPLD1

Down-regulated or lower (249):
ABCC1, ABCC3, ACO1, ACSL3, ACSS2, ADAMTS15, ADGRF4, ADGRG6, ADORA2B, AFAP1L1, AFF1, AGO2, AGR2, AHNAK, AHNAK2, ALDH1A3, ALDH3A2, AMD1, AMOTL1, ANTXR2, ANXA5, ARHGAP21, ARHGAP29, ARHGEF4, ARL4C,
ARPP19, ASAP2, ASPH, ATAD3B, ATG16L1, ATP13A3, ATP1B1, AXL, BCL7A, BCR, BEND3, BNC1, BPNT2, BRI3BP, CAMK2N1, CAPN2, CAPRIN2, CAT, CAVIN1, CCND1, CCNG2, CCNJ, CD109, CDA, CDCP1,
CDH6, CDV3, CDYL, CEMIP, CHST3, CHSY1, CKMT1B, CLMN, CLMP, CNTN1, CPD, CRIM1, CRIP2, CSPG4, CTNNAL1, CTSV, DBI, DDX21, DDX6, DHCR24, DKC1, DKK1, DNMBP, DOCK5, DOT1L,
DTX4, DUSP7, DYRK2, EBP, EFHD2, EGFR, EHD1, EIF3L, EMP2, EPHA1, EPHX1, ETNK2, ETS1, FGFBP1, FOXK1, FSD1L, FST, FZD8, G6PD, GAN, GCLC, GJB2, GLRX, GLUD1, GLUL,
GPAT3, GSK3B, GTF3C4, HCFC1R1, HIPK3, HIVEP2, HOMER2, HPCAL1, IDH2, IGFBP6, IL1RAP, IL6R, INF2, ITCH, ITGA6, ITGB1, ITPR3, JARID2, KCNC4, KCNJ15, KCNN4, KIF13A, KLF7, KRT15, KRT16P2,
LAD1, LHFPL2, LPCAT1, LRRC8C, LRRFIP1, MAK16, MAP3K6, MAP3K9, MAP4K4, MAT2A, MBOAT2, MCMBP, MDN1, MEF2A, METTL9, MGST1, MICAL2, MPRIP, MT1E, MT1X, MTAP, MTHFD2L, MXRA5, MYO1E, NAGS,
NCOA5, NFRKB, NIP7, NIPAL1, NOP16, NOP2, NOP56, NQO1, NR2C2, NRG1, NRIP1, NRP1, NUDT3, ODC1, OSBPL5, P2RY2, PAFAH1B2, PCDH7, PDLIM5, PDZD8, PEG10, PFKFB3, PGD, PHGDH, PIR,
PKP2, PMM2, POFUT4, POP1, PPAT, PRAG1, PRR11, PSD4, PTK2B, PTPN1, PYGB, RASA2, RASSF8, RCAN3, RCOR1, RFFL, RHOBTB2, RREB1, RRP1, RRP12, RRS1, RTKN, RUNX1, SACK1A, SCD,
SCNN1A, SDC4, SEMA4B, SEMA4C, SFPQ, SFRP1, SFT2D2, SH3RF1, SHB, SLC20A1, SLC20A2, SLC25A37, SLC25A51, SLC35F2, SLC7A5, SMAD3, SNRK, SOX9, SPRED2, SRSF2, SRXN1, ST3GAL1, SYNJ2, SYT12, TET3,
TFAP4, TGFA, TIMP3, TKT, TMEM109, TMEM41B, TNFRSF10D, TNK1, TNS4, TRIM7, TSC22D2, TSPAN7, UBE2O, UBTF, UCK2, UGT1A6, URB2, VANGL1, VDR, WDR36, WWTR1, ZBTB38, ZC3HAV1L, ZFYVE21

Set: Pou2Af1 Airway Epithelium Defense GSE60989 2
Study: GSE60989
